Gene list: CDC37
Species: Homo sapiens
Database: Harmonizome dataset LINCS L1000 CMAP CRISPR Knockout Consensus Signatures
Description: cell division cycle 37. The protein encoded by this gene is highly similar to Cdc 37, a cell division cycle control protein of Sacchromyces cerevisiae. This protein is a molecular chaperone with specific function in cell signal transduction. It has been shown to form complex with Hsp90 and a variety of protein kinases including CDK4, CDK6, SRC, RAF-1, MOK, as well as eIF2 alpha kinases. It is thought to play a critical role in directing Hsp90 to its target kinases. [provided by RefSeq, Jul 2008] (NCBI Entrez Gene Database, 11140)
Link: https://ncbi.nlm.nih.gov/gene/11140
Set type: gene perturbation
Association: gene-gene associations by differential expression of gene A following perturbation of gene B
Measurement: gene expression by L1000 assay

Increased expression (249):
GPRC5A, HSPB1, XIC, SSBP2, TSPAN8, SAT1, H2AC6, S100P, HMOX1, JPT2, CARHSP1, COLEC12, SERPINB2, SLPI, GJA1, COG7, SCEL, ID3, MALL, FN1, ATF3, SMAD6, DSP, EFNA1, TSPAN31,
S100A9, VSIG4, CLDN7, MAL, DAPK1, HOPX, BAG2, S100A2, TM4SF1, SLC2A5, CHST15, GLUL, DNAJA3, SNHG32, LITAF, KRT18, HILPDA, OPN3, H1-2, ARPP19, CALB1, ALCAM, H2BC5, RNF167, KRT17,
SFN, CTSB, CLIC3, TSC22D1, S100A8, VAMP8, AGR2, RRAS, RIT1, SULT1A1, ID4, ABCG1, CTTN, ADA, RANBP9, ACTB, NDRG1, KMO, NPIPB3, RELB, TSPAN13, KLK10, ERAP2, LMO3, DKK1,
BHLHE40, ZBED2, CCNA1, F2RL1, KYNU, CP, CLDND1, MMP19, GLIPR1, PSMD10, ADM, ABCG2, ZMAT3, ALOX5AP, TFPI, CFI, PRKCH, RAD23B, TAGLN2, TNFRSF12A, FRMD4B, NCF2, CD14, AKR1B10, MPHOSPH8,
ABHD4, REEP5, GUCY1A1, TPM4, PMEPA1, BLVRB, CDKN1A, PGGHG, BCL3, LAMB1, SLC39A8, CADM1, HSP90AA1, NUDT9, PDLIM1, TMBIM1, AKR1C3, FLNB, RNASE1, TREM1, FOLR1, BMP4, SFTPC, RALA, MSMO1,
SLC2A1, PMAIP1, PTGS2, DMTF1, BCL2A1, DUSP14, LMBRD1, SLC15A2, MRPL40, H2BC12, SAR1B, PRDX1, TMEM100, BPHL, YAP1, CNTN1, IL10RB, NAT1, BDH2, RHOA, IGFBP2, ARL6IP5, ETHE1, NFKB1, AREG,
PTP4A1, CD34, TNFSF10, SPINK2, UQCRC2, IL2RG, GSTZ1, SERPINH1, PLIN3, IGFBP5, MRPL18, AUTS2, SH3GLB1, FCGR2A, TRAM1, F13A1, SELENOP, ELF3, SOX4, DNASE2, SPTLC2, H2AC8, FLRT2, MR1, SIRT3,
PSAP, FGFBP1, TNFAIP2, CLEC2B, RNASET2, TANK, MRPS18B, ITGB4, TMEM230, PNRC1, TNFSF4, MCL1, OLR1, ABLIM1, CD163, ARPC5, UPP1, TPBG, POLDIP2, MGP, ATG5, ECM1, PRSS21, PTK2, CD86,
NEAT1, AFF1, ID1, ADPRM, SCNN1A, CAPG, ABCC1, CTSS, S100A10, RBM34, MYRF, RSL1D1, MAPK1, COMMD3, IFI30, PIP5K1A, SERPINB1, GBP2, WAC, SCRG1, INHBA, CRYBG1, PDE4D, ARL8B, CREM,
CYBRD1, TRIM16, GALNT7, FLRT3, LMCD1, AKR1C2, GDE1, GPR88, SEMA3A, IDS, OGA, ELL2, ITCH, ITGB2, NCOA4, CFB, TCIM, CLN5, PTGES, PLCB1, ERP44, EPAS1, DLST, IRF1

Decreased expression (250):
RXYLT1, OLFM4, ADO, TCN1, CXCL14, RPS4Y1, EIF1AY, GAS1, CXCL12, SPINK1, TSPYL5, KDM5D, TXLNA, TMEM158, CHI3L1, BEX1, ESR1, WDR7, MARCKS, PRDX2, ADH1B, FABP4, HOXC6, CKAP4, ARNT2,
FOXM1, TYRP1, ARMCX1, NFASC, IRAK3, ARMCX2, DDAH1, TOB1, LSM5, RRM2, LGR4, NPTX2, HLA-DQA1, CRISP3, ADIPOQ, QPCT, TMSB15A, DCT, AKAP8, LOXL1, ARHGEF4, DDX3Y, MB, NES, FHOD3,
TARDBP, SAXO6, IFIT1, SUB1, TFF3, MUC2, SCGB1D2, PNMA8A, CEBPA, CADPS2, PDZK1, TFF1, PDGFRL, RAD51AP1, SYNM, NDRG2, COPS7A, NETO2, FCER1A, RTN1, AGPAT5, SRPX, LEPR, ATP2C2, HSD17B2,
ASPN, CEP15, PDZRN3, RAB38, UGT2B15, COL4A3, ANP32E, FABP7, NARS1, ESYT1, INSR, ABHD2, MYCL, DPYSL3, CTSZ, TIMP3, SAMM50, FKBP4, PLIN1, CD36, CPB1, JCHAIN, HERC6, PTGER3, CCNB2,
MYBL2, FMO2, IMPACT, MFAP5, PIMREG, SNRNP40, PID1, AOX1, BCL2, KIF14, MLEC, CCNF, GOLM1, CIRBP, PSRC1, MAD2L1, MX1, SETBP1, IFT81, OLFM1, ABHD10, BIRC5, TUBA1A, FBXO11, NUAK1,
TMEM255A, IGF1, INSIG1, SFRP4, DCLK1, ATP6V0A1, AURKB, GABRP, EFHD2, MMP1, PCOLCE2, LRRC47, DLGAP5, PMEL, AKR7A2, PRKACB, SCGB2A1, MMP3, RBBP8, SKIC2, USP22, SMARCA4, ANXA10, HNMT, SERPINB4,
ELAC2, TP63, NEK2, FANCI, ISG15, SLC6A8, NFATC3, ISOC1, KRAS, NCOA3, MYB, MT3, ATP5F1D, SEMA6A, FGFR3, SOX10, PAFAH1B3, ORC1, TRIB2, RTN3, POLR3B, STAT1, ZCCHC2, RNF138, SIKE1,
PPIF, AP2S1, HERPUD1, AZGP1, FIS1, OSBPL1A, PTPRE, ATP2A3, HNRNPA3, TBC1D16, DDX21, ACSL1, CLCA1, BEX3, MMP2, KBTBD11, TMX4, XK, MX2, FBL, CDV3, MYBL1, DNMT1, SHOX2, KIF23,
CD40, DDX60, KCNK3, PDLIM7, CIDEA, HERC5, TBC1D9, SRI, HERC2, DCN, SGK1, TLN1, PTP4A2, NCAPH, CDK14, FZD2, HNRNPA1, KRR1, PROM1, FBXL14, NTRK2, UCHL1, CCN3, NUSAP1, PRKCSH,
CDC20, SRSF6, ZNF423, SORBS3, SLC39A6, LY6E, HNRNPAB, KCNN2, PLAT, MCM7, SLC43A3, DGKZ, ECT2, ZBED1, CDC25B, KIF4A, FXYD6, CALML3, VPS4B, SFRP1, ATN1, ELAPOR1, MCF2L, PPFIBP2, FEN1
